Organism: Homo sapiens
Source: Enrichr library L1000 Kinase and GPCR Perturbations
Set type: genes differentially expressed after knockdown, knockout, mutation or overexpression of the named gene
Resource: https://clue.io/

Up-regulated or higher (300):
ZFP36, SEMA6A, SOX2, RPL35, FIS1, B9D2, MSC, KANK1, CARS1, DESI1, TRMU, LOC100288594, SRSF5, PCSK1, CHERP, RNF141, RFX1, ARHGEF1, RALYL, PNLIP, UTP3, IL18, MOB1A, NOP14, GLI3,
TEP1, TOMM22, ERICH1, HS6ST1, FAM174C, PDCD6, ATRX, DYRK1B, HR44, CAMK2B, FEZ2, SLC35E1, PPAN, ZNF639, COL19A1, FGF16, AMZ2, CCDC134, ZNHIT2, TMEM14B, WASF3, KCNJ4, FARS2, KLHL29, ZNF207,
RTF2, MFNG, BBIP1, MRPL35, SCGN, DGLUCY, SAYSD1, CMTR1, CASP4, CYSLTR1, KMT2A, AXIN1, COMMD8, SERGEF, TRRAP, TBKBP1, RPGR, NBN, APOBEC3C, LOC100272228, NPY2R, KCNC2, DPEP2, GPR22, MRPS16,
AASS, GFOD3P, PCDHA9, RER1, FBXW2, NOL9, MYNN, TRMT9B, BHLHE41, SACK1E, SCAND2P, FCHSD2, ATF7IP, PIGR, LRRC40, USP34, SORBS1, GRIK5, TESK2, ELP6, PPY2P, ERAP2, TAF1, KAT6B, SKIC8,
CRACDL, FARP2, TNNT2, DACH1, PMFBP1, CRX, DNAL4, CRHR1, CEMP1, VAPB, STAT1, TSC22D3, ZNF215, HPCA, MAP1A, MRPS7, LDHC, RALB, SNTG2, PRR7, GBX1, INSIG1, SPATA20, CHMP5, GNAQ,
KRT12, SKAP2, CASP3, UGGT2, LOC729164, KCNK15, VPS53, CADM4, LOC100505870, LIME1, ZNF287, H1-4, MUC6, MYCNOS, FCAR, EPHA5, RBMX2, GPATCH3, FAM76A, CACNB2, XPC, GRK4, BCL7A, BAZ2A, TBC1D2B,
RYR2, PRPF31, DNAAF1, WNT2B, STRA6, HSP90B1, CNOT4, CFLAR, PIK3R5, ST8SIA1, BCL2L2, NIPBL, KMT2D, CRYBB3, HSPA5, GABARAPL3, CYTH2, SPOP, HYDIN, TRMT2B, CWC25, CDKL3, CNPY3, NDST3, KLHL35,
OAS3, CCZ1B, PRODH2, PRRG3, DOCK9, IGF1R, LAMTOR3, CYRIB, PDAP1, BEGAIN, ZNF3, PPIL2, ADPRH, RPL29, ZNF84, KRT19P2, NOX3, CAPN9, HSF2BP, ATP5PF, CASP2, CCR6, MGAT3, RNASEL, DPF1,
MAPK8, MDM4, MYL10, STOML1, PORCN, CNN1, NAA38, PDHX, SUMO3, NDUFA5, CADPS2, ZCWPW1, ZNF221, MUC3A, PHC3, RRAGB, RPS6KB1, SLC25A10, LMOD1, ABHD6, KIF13A, PRDM16, FAS, VAX2, RNF139,
TIPARP, USP24, IFNA6, BAALC, PAFAH1B2, PDIA2, ARL4D, TAS2R14, PTPRT, EIF3M, PPIP5K1, RSRC2, YWHAZ, CACNA1I, SOX15, HTR2C, PUM1, SERPING1, MTA2, HERC6, DET1, ATG4B, BMP3, ZDHHC17, AAK1,
NACA4P, TSGA10, KPTN, SLC13A2, MYL12A, SSX5, ABCC8, ARHGAP6, CYSLTR2, NAXD, CDC14A, PDE7B, MDFI, ZNF318, GATC, PDE11A, EEA1, MYEF2, APEH, CCR3, SKI, TCTN1, EZR, GALNS, AGRP,
MCF2L, HYAL4, C5AR2, SLC25A5, EXOG, RIMS2, SLC1A6, PMAIP1, CTRB2, RARB, GPER1, ENTPD7, BEST1, NOL7, EPHB1, FRZB, MAP6D1, LSP1, DDO, TFB1M, CARD8, MARCHF7, ANAPC2, ZNF484, FOLR3

Down-regulated or lower (300):
AAMP, ABCF1, ABI2, ACTN1, ADAM19, ADAM20, ADAM3A, ADAMTS7, ADCY8, ADRB3, AKR1D1, ALLC, ANKS1B, AOAH, AOC2, APC, ARAP3, ARHGAP10, ATF7, ATG2B, ATMIN, ATP11A, ATP2B3, ATP5F1C, BABAM1,
BAIAP2L2, BLCAP, BNIP1, BTG4, CAPN1, CC2D1A, CCDC7, CCL16, CCN1, CCR2, CCT8, CDCA8, CDK4, CDKL5, CDY1, CEP104, CEP97, CER1, CHRNB4, CISH, CLCN4, CLCN7, CLSTN1, CLUL1, CNKSR1,
CNMD, COA7, COPS3, CROCCP3, CSK, CTNNAL1, CUTC, CYP2A13, CYP2U1, DBF4, DCTN1, DDX24, DHX38, DIMT1, DKFZP434C153, DOCK10, DOCK2, E2F1, EDDM3A, EDDM3B, EEF1AKMT3, ELK3, EMSY, EPN3, ERCC6L,
ERP44, FAH, FAM114A2, FAM120C, FAM13C, FAM182A, FANCA, FASTKD4, FCGR1A, FLII, FOXN1, FSHB, GAN, GCA, GGA3, GH2, GHSR, GLMN, GLRX5, GNAT3, GNE, GNPAT, GP6, GPC1, GPR171,
GPR45, GPX5, GRM2, GSTT4, GTF2E1, GTSE1, H4C1, HABP4, HACD1, HDAC1, HDGFL3, HEATR3, HES2, HMGCS1, HNF4A, HOMER2, HTN1, ICAM1, ICOS, IFNA16, IFNA8, IL17RC, ILK, INPP5B, INSL3,
IRF5, IRS4, KCNG2, KCNQ4, KDELR3, KDM5B, KIAA0586, KIF22, KIF25-AS1, KIF5C, KRT3, KRT35, KRT4, KRTAP2-4, KRTAP9-9, LARP4, LIMK1, LLPH, LOC100129250, LOC100507619, LRP8, LRRC75B, LSG1, LSM14A, LUZP1,
MADD, MAGEB4, MAGEL2, MAMLD1, MAPK1IP1L, MARS1, MASP1, MBL1P, MBOAT7, MBTPS2, MCM4, MICU1, MRC2, MRPL41, MRPS22, MTHFD1, MTRF1L, MVK, MYL3, MYO7A, MYT1L, NFE2L1, NFKBIA, NIN, NIPA2,
NMBR, NME7, NPEPPS, NXF1, NXF2, OPRM1, OR1E1, OTOF, PALB2, PCCA, PCDHA10, PCDHA2, PCDHB12, PCDHB17P, PCDHGB6, PCDHGC3, PCNX2, PDE6C, PGAP4, PHKA2, PHLDB1, PIM1, PKD2L1, PKN1, PLA2G3,
PLEKHG6, PLK1, PLK3, POLR3E, POLR3K, POPDC2, PPEF2, PPM1F, PRMT2IP, PROP1, PROSER1, PSMB8, PSMD4, PSME3IP1, PTPN1, PTPN3, PTPRJ, PVR, RAD51D, RBBP9, RDH16, RDH8, REEP5, RELA, RING1,
RLF, RNF10, RPL11, RPL3, RPLP0, RPN1, RPS29, RPS3, RPS4X, RRBP1, SAP30, SARDH, SBNO2, SCT, SLC10A3, SLC22A4, SLC25A11, SLC25A30, SLC4A10, SLC6A2, SLC6A5, SLC9A3, SOAT1, SORBS3, SPAM1,
SPATA6L, SPEF1, SPICE1, SPINT3, SREBF2, SSX3, STAMBPL1, SUMO4, TAS2R1, TAS2R3, TDG, TEDC2, TG, TIA1, TIMELESS, TLR8, TMEM109, TMEM161A, TMEM8B, TMX4, TNFRSF4, TNN, TNR, TP53TG5, TRAIP,
TRBV10-2, TRIM10, TRPM1, TSHB, TSPAN9, TSR3, UNC119B, UNC93A, UROD, USP4, USP49, UTP25, VHL, VN1R1, VTI1B, WDHD1, XCR1, YTHDF1, ZBTB11, ZFP36L1, ZMAT5, ZNF358, ZNF764, ZNF770, ZNHIT6

Set: MAP2K3 knockdown 96h MCF7
